# Hesperidin_NCI-H661

Organism: Homo sapiens
Source: Harmonizome dataset Tahoe Therapeutics Tahoe 100M Perturbation Atlas
Set type: drug perturbation
Association: gene-drug perturbation associations by differential expression of gene following drug perturbation
Measurement: gene expression by RNA-seq

Hesperidin perturbation in NCI-H661 cell line (Tahoe Therapeutics)

Increased expression (100):
HSP90AB1, HSPD1, HNRNPA2B1, DST, HSP90AA1, HNRNPU, NUCKS1, NPM1, PEG10, YES1, MKI67, CENPF, THBS1, TMSB4X, PABPC1, TPX2, PSMD14, DNAJC5, NAMPT, NCKAP1, VAPA, YWHAE, SEMA3C, EIF4G2, CKAP2,
CSE1L, HNRNPM, SSB, TPM3, CDK6, CLTC, KMT2C, EIF4G1, SMARCA5, YWHAZ, CDC50A, ARHGAP15, SMC4, ANXA5, RANBP2, ADAM9, FAM171B, RAD23B, TOP2A, CSDE1, YWHAQ, PSMD2, SEMA3A, FIP1L1, PTPN11,
USP3, MATR3, SLC5A3, HNRNPC, GPC3, TXNRD1, SGO2, SLC38A2, DHX9, SFPQ, PRKDC, DIAPH3, KPNB1, ASPM, ECT2, TEX11, ZFR, TRIO, NUSAP1, EIF3A, PRRC2C, TMEM123, KDM1A, IQGAP1, POLR2B,
TNPO1, ANP32A, METAP2, ITGB1, UBQLN1, OLA1, FUBP1, PCBP2, RTN4, CYRIB, U2SURP, KPNA2, RDX, NOP58, POTEF, FAT1, CLSPN, CCNL1, CCT6A, LAMP2, IPO5, PTGES3, SUPT16H, FXR1, HNRNPA3

Decreased expression (100):
- TMSB10 (thymosin beta 10)
- CDH10 (cadherin 10)
- PTMA (prothymosin alpha)
- RPS16 (ribosomal protein S16)
- GAPDH (glyceraldehyde-3-phosphate dehydrogenase)
- CDH6 (cadherin 6)
- RPS6 (ribosomal protein S6)
- COL11A1 (collagen type XI alpha 1 chain)
- RPS8 (ribosomal protein S8)
- HSP90B1 (heat shock protein 90 beta family member 1)
- PHIP (PHIP subunit of CUL4-Ring ligase complex)
- WSB1 (WD repeat and SOCS box containing 1)
- RPL35A (ribosomal protein L35a)
- RPL37 (ribosomal protein L37)
- RPL37A (ribosomal protein L37a)
- RPS12 (ribosomal protein S12)
- FTL (ferritin light chain)
- IMMP2L (inner mitochondrial membrane peptidase subunit 2)
- VIM (vimentin)
- RPL9 (ribosomal protein L9)
- RPS19 (ribosomal protein S19)
- RPS13 (ribosomal protein S13)
- LDHA (lactate dehydrogenase A)
- MDK (midkine)
- HDAC9 (histone deacetylase 9)
- ERBB4 (erb-b2 receptor tyrosine kinase 4)
- RPL23 (ribosomal protein L23)
- LOC102724023 (glutamine amidotransferase class 1 domain containing 3B)
- CNRIP1 (cannabinoid receptor interacting protein 1)
- SIPA1L3 (signal induced proliferation associated 1 like 3)
- GNAS (GNAS complex locus)
- RPLP1 (ribosomal protein lateral stalk subunit P1)
- ATXN2 (ataxin 2)
- RPL30 (ribosomal protein L30)
- RPS3 (ribosomal protein S3)
- RPS27A (ribosomal protein S27a)
- RPLP2 (ribosomal protein lateral stalk subunit P2)
- ID1 (inhibitor of DNA binding 1)
- RPL31 (ribosomal protein L31)
- PDIA3 (protein disulfide isomerase family A member 3)
- TPT1 (tumor protein, translationally-controlled 1)
- P4HA1 (prolyl 4-hydroxylase subunit alpha 1)
- PARD3B (par-3 family cell polarity regulator beta)
- RPL12 (ribosomal protein L12)
- SOX2 (SRY-box transcription factor 2)
- SETD5 (SET domain containing 5)
- ANKRD33B (ankyrin repeat domain 33B)
- RPL26 (ribosomal protein L26)
- ANKRD12 (ankyrin repeat domain 12)
- CALR (calreticulin)
- PLPP1 (phospholipid phosphatase 1)
- EIF1 (eukaryotic translation initiation factor 1)
- ZC3HAV1 (zinc finger CCCH-type containing, antiviral 1)
- SREBF2 (sterol regulatory element binding transcription factor 2)
- RPL5 (ribosomal protein L5)
- RPL28 (ribosomal protein L28)
- PGK1 (phosphoglycerate kinase 1)
- RPL7A (ribosomal protein L7a)
- CUX1 (cut like homeobox 1)
- RBM20 (RNA binding motif protein 20)
- NFKBIA (NFKB inhibitor alpha)
- RPL36 (ribosomal protein L36)
- NACA (nascent polypeptide associated complex subunit alpha)
- RPS10 (ribosomal protein S10)
- RPL34 (ribosomal protein L34)
- BNIP3 (BCL2 interacting protein 3)
- DDIT4 (DNA damage inducible transcript 4)
- BMPR2 (bone morphogenetic protein receptor type 2)
- FAM177A1 (family with sequence similarity 177 member A1)
- ADGRL2 (adhesion G protein-coupled receptor L2)
- NEBL (nebulette)
- MYO10 (myosin X)
- HCN1 (hyperpolarization activated cyclic nucleotide gated potassium channel 1)
- NCOR2 (nuclear receptor corepressor 2)
- NHSL1 (NHS like 1)
- ISG15 (ISG15 ubiquitin like modifier)
- RPS25 (ribosomal protein S25)
- PCDH9 (protocadherin 9)
- COX4I1 (cytochrome c oxidase subunit 4I1)
- APOE (apolipoprotein E)
- DSTN (destrin, actin depolymerizing factor)
- RACK1 (receptor for activated C kinase 1)
- SNX6 (sorting nexin 6)
- RPL19 (ribosomal protein L19)
- DOCK5 (dedicator of cytokinesis 5)
- BBX (BBX high mobility group box domain containing)
- RPL11 (ribosomal protein L11)
- RPS17 (ribosomal protein S17)
- PRKD1 (protein kinase D1)
- MRPS6 (mitochondrial ribosomal protein S6)
- PPDPF (pancreatic progenitor cell differentiation and proliferation factor)
- TRPS1 (transcriptional repressor GATA binding 1)
- MED13L (mediator complex subunit 13L)
- RPS27 (ribosomal protein S27)
- ROBO1 (roundabout guidance receptor 1)
- PGAP1 (post-GPI attachment to proteins inositol deacylase 1)
- FOXG1 (forkhead box G1)
- BRWD1 (bromodomain and WD repeat domain containing 1)
- LOC112694756 (uncharaterized LOC112694756)
- FST (follistatin)
